# Tretinoin-7 mg/kg in Corn Oil-Rat-Kidney-1d

Organism: Rattus norvegicus
Source: Enrichr library DrugMatrix
Set type: genes differentially expressed in rat or human cells and tissues after a compound
Resource: https://ntp.niehs.nih.gov/drugmatrix/

Up-regulated or higher (323):
Aadat, Abcb10, Abhd14a, Acaa2, Acat1, Acsf3, Acss2, Acta2, Acy1, Adh1c, Adss2, Auh, Agtrap, Ak4, Akr1b1, Akr7a3, Alb, Aldh6a1, Amfr, Ammecr1l, Ankrd13c, Anxa1, Ap2m1, Arf4, Arhgap27,
Arl2bp, Arl6ip5, Arl8b, Atp5f1a, Atp5f1c, Atp5po, Atp6ap2, Atp6v1h, B3GNT1, Bckdhb, Bkgd, Bri3, Bzw1, C10h5orf15, C1galt1c1, C1qbp, Calb1, Camk2n1, Ccni, Cd74, Cdc50b, Cdh1, Cdipt, Cdkn1c, Cdo1,
Chchd4, Chmp5, Chpt1, Cipc, Cisd1, Clp1, Clta, Cltc, Cltrn, Cmbl, Cnn3, Col6a3, Cr1l, Creg1, Cryz, Cth, Ctsd, Ctsh, Ctsl, Cyb5a, Cyp26b1, Dcn, Ddc, Depp1, Dhrs3,
Dnaja2, Dnttip2, Dpp4, Dpp7, Dstn, Dus1l, Dync1i2, Echs1, Egf, Egln1, Eif2s1, Eif2s2, Emc3, Eml2, Enpep, Eps8, Etf1, Ethe1, Etv5, Ewsr1, Ezr, Fam120a, Farsb, Fbl, Fbp1,
Fcgrt, Fh, Fmo3, Fth1, G3bp2, Gabarap, Gal, Gclc, Gclm, Gdf15, Ggh, Glul, Glyatl2, Gpha2, Gpm6a, Gpx3, Gspt1, Gsr, Gsta2, Gstp1, Hdac6, Herpud1, HIAT1, Hibadh, Hif1a,
Hmgb1, Hmgn1, Hnrnpa1, Hnrnpk, Hp, Hspa4, Hspa5, Hspa8, Hypk, Ifrd1, Igfbp5, Immt, Ipmk, Irf2bpl, Itgb1, Itm2c, Itprid2, Ivd, Kdelr2, Kiaa1191, Klf9, Krcc1, Lactb2, Lad1, Laptm4b,
LOC103690178, LOC302085, LOC690109, Ltn1, Lypla2, Lyplal1, Mapk6, Mdh2, Mettl3, Mfn2, Mgst1, Mif, Minpp1, Mknk1, Mrfap1, Mrpl43, Mrps35, Mrps7, Nat8f3, Ndel1, Ndfip1, Ndufs2, Nfe2l2, Nherf1, Nifk,
Nit2, Nme2, Nnt, Nptn, Nr1d2, Nudt4, Osgin1, Ovca2, P4hb, Pacc1, Palm2akap2, Park7, Pcbp1, Pdcd2, Pdia3, Pdk2, Perp, Pfdn2, Pgap6, Pgcka1, Phb2, Pirb, Plekhb2, Plod2, Pon2,
Ppp1r1a, Ppp1r1b, Ppp2ca, Ppp2cb, Ppp3r1, Prdx1, Prlr, Prps1, Psmb4, Psmc1, Ptpn11, Pttg1ip, Puf60, Purb, Pxmp2, Pxmp4, Pyroxd2, Rab11a, Rab11b, Rab29, Rab5if, Rab6a, Rad23b, Raly, Ran,
Rbbp7, Rbm3, Rbp1, Rdh16, Rfk, RGD1564906, RGD1565889, Rin2, Rnf10, Rnf19a, Rnpep, Rnps1, Rpl32, Rpl6, Rps11, Rps17, Rps8, Rpsa, Rraga, Rrp7a, Rtl8a, S100a4, Sdcbp, Sdf2l1, Sec11a,
Secisbp2l, Selenof, Selenoh, Selenop, Selenow, Sephs1, Serbp1, Serp1, Serpina3c, Sertad1, Sfrp2, Slc25a10, Slc30a9, Slc38a3, Slc6a8, Slc7a12, Smndc1, Smtnl2, Snrnp27, Snrpb, Snrpel1, Snw1, Snx5, Sorbs1, Spn,
Spon1, Spp1, Spp2, Srrm2, Stard7, Stmn1, Stx7, Sub1, Swi5, Tagln2, Tceal8, Tdrd7, Tfrc, Tgoln2, Thada, Tmbim6, Tmed9, Tmem183a, Tmem252, Tnfsf12, Tns1, Tollip, Tomm20, Tpm4, Tpt1,
Trappc6a, Tsc22d3, Tsen34, Txndc12, Txnip, Uba2, Ubl3, Umod, Uqcrh, Use1, Usf2, Usp14, Usp2, Vdac3, Vmp1, Vwf, Wdr12, Wdr13, Wsb2, Xylb, Ybx3, Ywhae, Zfand6

Down-regulated or lower (277):
Abhd17c, Acaa1b, Acadm, Acadvl, Acox1, Acsl4, Acsm2, Adamtsl4, Adora3, Agxt2, Ahcy, Aifm1, Akr1a1, Alas2, Anpep, Apcs, Apoe, Araf, Arap1, Arrb2, Aspa, Atp5mc1, Atp5mc2, Atp5mc3, Atp6v0e2,
Atp6v1c1, Babam2, Bex3, Bmal1, Bola3, Bsg, C13h1orf115, C18h18orf32, C5h1orf210, Calml4, Ccdc12, Ccdc47, Cdc42, Cdhr5, Cela1, Ces1c, Chd1l, Clcn1, Clk4, Cmc1, Cndp1, Cnppd1, Cnpy3, Comt, Coprs,
Cops9, Coq8b, Cotl1, Cox10, Cox7a2l, Cox7b, Cp, Cpne3, Crtap, Crym, Csde1, Cx3cl1, Cxxc5, Cyp2c11, Cyp2e1, Cyp4a8, Dao, Dars1, Dctpp1, Dcxr, Dhrs11, Dio1, Dnajc15, Dnpep, Dram2,
Dusp11, Dusp7, Ehd1, Epcam, Ephx2, Eps8l2, Erp29, Espn, Fads1, Fam111a, Fbln5, Fbxw5, Fmc1, Fmo1, Fn3k, Ftcd, Fuom, Furin, G0s2, G6pc1, Gadd45a, Galnt11, Gatm, Glmp, Golga7,
Grhpr, Grn, Grpel1, Gsap, Gsta3, H1f0, Haao, Hacl1, Hadh, Hand1, Hao2, Hbs1l, Hexa, HIST1H4B, Hmga2, Hsd17b1, Hspe1, Iah1, Ibsp, Idh3g, Igfbp3, Igsf11, Inmt, Inpp5f, Kcna2,
Kgd4, Khk, Kifc1, Klc1, Kmt2b, Lamp1, Ldhb, LOC685548, Lrp2, Ltbp4, Lyz2, Maf, Maf1, Manba, Marchf6, Mbd3, Mcee, Mcrip2, Mef2a, Mgll, Micos10, Mpc1, Mpdu1, Mrpl16, Mrps16,
Mrps24, Mrps25, Msrb1, Mtarc2, Myh9, Nap1l4, Ndrg1, Ndufa3, Ndufa5, Ndufb10, Ndufb5, Ndufs7, Nedd4, Nedd8, Nlgn2, Npc2, Nrep, Pabir1, Pah, Papss1, Pbld1, Pccb, Pck1, Pcmtd2, Pdzk1ip1,
Pecr, Pfdn1, Pfdn5, Pgk1, Pi4ka, Pitpnb, Plcg1, Plpp3, Pnpla2, Pnrc1, Popdc2, Ppp1ca, Ppp1cc, Prdx2, Prkra, Prodh2, Prph, Psmb3, Psmd2, Psmd3, Psph, Ptgds, Rac1, Rarres2, Rbm8a,
Rbpms2, Reck, Retsat, Rfx7, Rhoc, Rnh1, Rpl12, Rpl23, Rpl29, Rpl39, Rps15, Rps20, Rps3a, Rps6, RT1-Da, Rufy3, Samm50, Sar1b, Sat2, Sc5d, Scnm1, Scoc, Sdhb, Selenbp1, Sert1,
Sesn1, Sft2d1, Slc16a1, Slc17a5, Slc19a1, Slc22a12, Slc22a18, Slc22a2, Slc27a2, Slc29a3, Slc3a1, Slc4a4, Slc7a7, Smad5, Sparc, Sptbn1, Src, Sult1c2a, Tacr1, Tarbp2, Tardbp, Tbca, Tbce, Tff3, Tgm2,
Tln1, Tmed2, Tmem14c, Tmem205, Tmem256, Tmlhe, Tpcn1, Tpp1, Tprg1l, Trap1, Trappc2, Trim35, Tst, Ttc1, Tubb4b, Txn1, Tyrobp, Ube2g2, Ubl4a, Ubr4, Ugdh, Vps25, Vps9d1, Washc5, Ypel3,
Ywhag, Zeb1
